CPC017 A549 24H-cycloheximide-10.0
Homo sapiens, Enrichr library LINCS L1000 Chem Pert

Set type: genes differentially expressed after treatment with a drug or compound
Resource: https://clue.io/

Up-regulated or higher (153):
PEX5, BGN, INHBE, NR1H2, SLC5A6, CTRL, EZH2, GSTM1, ILK, FGF6, ADCYAP1, CCR9, GRM5, MFNG, PPIL2, HDAC6, AURKA, H2BC4, CNOT4, RAD50, LCOR, SPEN, NPR2, LGI1, DPM2,
CCDC59, APOE, ECH1, ATP6V0C, TCERG1, CMC2, KIF2C, ARHGEF2, RAB3GAP2, CENPS, CHD8, CHST3, JPT2, PWP1, SH3BP5, UBE2C, P2RY13, PAIP1, IKBKB, PRKAR1A, ELAC1, AQP1, HNF4G, MUC1, TAF6,
HEMK1, COPZ1, C11orf71, KCTD5, BNIP3, F7, COL10A1, GPR22, HSPG2, PRCP, CACNG4, CAP2, HCG4B, APOO, KIF5C, NPAS2, ASIC2, PAK1, ARHGAP33, OTUB1, CA12, UBQLN2, OXSR1, HLA-DMA, HTR2C,
COBL, CREM, EGFR, EIF4E2, AMDHD2, ARHGAP35, LINC01565, RPS6KA1, MAPKAPK5, FGF5, EIF2B3, ATRX, GYPA, FEZ2, SZRD1, TNFRSF9, MOG, WASHC3, ASMTL, ANKRA2, CNMD, ODR4, DDX17, COL16A1, ARHGAP28,
URI1, TAF1A, LMO4, CA14, ATP11A, IL12A, ARMC9, CETN2, CTIF, DARS1, PRKAR1B, SKA1, GDPD5, CAPN10, NPRL3, CCND2, AP2S1, ANP32A, CLTB, IFNA2, ABCA6, ACTL8, NUDT21, CHD7, APOF,
HBB, CA4, CACNG5, AKR1A1, PAGR1, KCNK1, PKP3, ABCF2, DDIT4, HERC6, P4HA2, C1orf116, ARHGEF3, AKR1B1, MPC2, MAMLD1, CASP6, PSIP1, BAP1, ABCA5, ADO, TBC1D1, ANGPTL2, GNL3L, ST6GAL1,
PC, HTR3A, EHD3

Down-regulated or lower (134):
- ANKRD12 (ankyrin repeat domain 12)
- JUN (Jun proto-oncogene, AP-1 transcription factor subunit)
- CANT1 (calcium activated nucleotidase 1)
- USP14 (ubiquitin specific peptidase 14)
- KDSR (3-ketodihydrosphingosine reductase)
- LIG3 (DNA ligase 3)
- THAP11 (THAP domain containing 11)
- FZD9 (frizzled class receptor 9)
- GABRP (gamma-aminobutyric acid type A receptor subunit pi)
- HSPH1 (heat shock protein family H (Hsp110) member 1)
- ZXDC (ZXD family zinc finger C)
- PAK6 (p21 (RAC1) activated kinase 6)
- FKBP1A (FKBP prolyl isomerase 1A)
- DSC2 (desmocollin 2)
- DNPH1 (2'-deoxynucleoside 5'-phosphate N-hydrolase 1)
- ASF1B (anti-silencing function 1B histone chaperone)
- TMEM258 (transmembrane protein 258)
- MAPK13 (mitogen-activated protein kinase 13)
- TRIM2 (tripartite motif containing 2)
- PYY (peptide YY)
- ATF7IP (activating transcription factor 7 interacting protein)
- RRP8 (ribosomal RNA processing 8)
- CYP2W1 (cytochrome P450 family 2 subfamily W member 1)
- DSP (desmoplakin)
- ASB4 (ankyrin repeat and SOCS box containing 4)
- RETREG2 (reticulophagy regulator family member 2)
- DST (dystonin)
- COX7A2 (cytochrome c oxidase subunit 7A2)
- ITGA2 (integrin subunit alpha 2)
- HFE (homeostatic iron regulator)
- CRISP3 (cysteine rich secretory protein 3)
- CTSD (cathepsin D)
- BNC2 (basonuclin zinc finger protein 2)
- DKFZP434A062 (uncharacterized LOC26102)
- CRYZ (crystallin zeta)
- AGL (amylo-alpha-1,6-glucosidase and 4-alpha-glucanotransferase)
- ACOX1 (acyl-CoA oxidase 1)
- SNHG20 (small nucleolar RNA host gene 20)
- EZR (ezrin)
- EP300 (EP300 lysine acetyltransferase)
- BTF3P11 (basic transcription factor 3 pseudogene 11)
- CASKIN2 (CASK interacting protein 2)
- ZXDB (zinc finger X-linked duplicated B)
- CASQ2 (calsequestrin 2)
- METTL4 (methyltransferase 4, N6-adenosine)
- BICD2 (BICD cargo adaptor 2)
- ALDH18A1 (aldehyde dehydrogenase 18 family member A1)
- NUP62 (nucleoporin 62)
- SNCA (synuclein alpha)
- KPLCE (KPRP N-terminal and LCE C-terminal like protein)
- CBLB (Cbl proto-oncogene B)
- DICER1 (dicer 1, ribonuclease III)
- ASB6 (ankyrin repeat and SOCS box containing 6)
- RPL39L (ribosomal protein L39 like)
- HOXD10 (homeobox D10)
- DNMT3L (DNA methyltransferase 3 like)
- ELP4 (elongator acetyltransferase complex subunit 4)
- HECA (HECA ribonucleoprotein granule regulator)
- QPCTL (glutaminyl-peptide cyclotransferase like)
- AQP5 (aquaporin 5)
- EPOR (erythropoietin receptor)
- CCDC92 (coiled-coil domain containing 92)
- BBIP1 (BBSome interacting protein 1)
- MRPS2 (mitochondrial ribosomal protein S2)
- DHRS2 (dehydrogenase/reductase 2)
- ELK4 (ETS transcription factor ELK4)
- CLASP2 (cytoplasmic linker associated protein 2)
- EML3 (EMAP like 3)
- CLN3 (CLN3 lysosomal/endosomal transmembrane protein, battenin)
- DTL (denticleless E3 ubiquitin protein ligase adapter)
- H2BC8 (H2B clustered histone 8)
- ITSN2 (intersectin 2)
- BMAL1 (basic helix-loop-helix ARNT like 1)
- COLGALT2 (collagen beta(1-O)galactosyltransferase 2)
- RAB27A (RAB27A, member RAS oncogene family)
- DDX19A (DEAD-box helicase 19A)
- ASRGL1 (asparaginase and isoaspartyl peptidase 1)
- ZWINT (ZW10 interacting kinetochore protein)
- ASB8 (ankyrin repeat and SOCS box containing 8)
- KNOP1 (lysine rich nucleolar protein 1)
- CBLL1 (Cbl proto-oncogene like 1)
- EPHA3 (EPH receptor A3)
- ATP5PF (ATP synthase peripheral stalk subunit F6)
- CDK9 (cyclin dependent kinase 9)
- FBXO11 (F-box protein 11)
- DPY19L2P2 (DPY19L2 pseudogene 2)
- DYRK2 (dual specificity tyrosine phosphorylation regulated kinase 2)
- ADH5 (alcohol dehydrogenase 5 (class III), chi polypeptide)
- APOE (apolipoprotein E)
- FN1 (fibronectin 1)
- B3GALT1 (beta-1,3-galactosyltransferase 1)
- CD81 (CD81 molecule)
- RPAP1 (RNA polymerase II associated protein 1)
- MELK (maternal embryonic leucine zipper kinase)
- ZWILCH (zwilch kinetochore protein)
- CALCRL (calcitonin receptor like receptor)
- PRB1 (proline rich protein BstNI subfamily 1)
- IL17RC (interleukin 17 receptor C)
- CHD3 (chromodomain helicase DNA binding protein 3)
- MECP2 (methyl-CpG binding protein 2)
- NOC2L (NOC2 like nucleolar associated transcriptional repressor)
- COPS7B (COP9 signalosome subunit 7B)
- APOOL (apolipoprotein O like)
- COPB2 (coat protein complex I subunit beta 2)
- ERGIC3 (ERGIC and golgi 3)
- LOC100170939
- ZSWIM1 (zinc finger SWIM-type containing 1)
- ZNHIT2 (zinc finger HIT-type containing 2)
- COPS8 (COP9 signalosome subunit 8)
- CRK (CRK proto-oncogene, adaptor protein)
- ATP6V1D (ATPase H+ transporting V1 subunit D)
- LRRC41 (leucine rich repeat containing 41)
- RAC2 (Rac family small GTPase 2)
- MLN (motilin)
- GABRR2 (gamma-aminobutyric acid type A receptor subunit rho2)
- CRYBB1 (crystallin beta B1)
- ANAPC5 (anaphase promoting complex subunit 5)
- AMBRA1 (autophagy and beclin 1 regulator 1)
- RFC2 (replication factor C subunit 2)
- FOXO4 (forkhead box O4)
- FRS2 (fibroblast growth factor receptor substrate 2)
- GJB3 (gap junction protein beta 3)
- CENPC (centromere protein C)
- NTRK2 (neurotrophic receptor tyrosine kinase 2)
- MRM2 (mitochondrial rRNA methyltransferase 2)
- PELO (pelota mRNA surveillance and ribosome rescue factor)
- KCND3 (potassium voltage-gated channel subfamily D member 3)
- ABHD2 (abhydrolase domain containing 2, acylglycerol lipase)
- NAV2 (neuron navigator 2)
- DOCK6 (dedicator of cytokinesis 6)
- RBM15B (RNA binding motif protein 15B)
- CPD (carboxypeptidase D)
- FLAD1 (flavin adenine dinucleotide synthetase 1)
- COX7B (cytochrome c oxidase subunit 7B)
